Gene list: AE-71-CB15_0.01uM
Species: Homo sapiens
Database: Harmonizome dataset NIBR DRUG-seq U2OS MoA Box Gene Expression Profiles
Description: Dose=0.01uM, Ubenimex, Membrane Alanine Aminopeptidase (Aminopeptidase N) Inhibitors;Leukotriene A4 Hydrolase Inhibitors targeting ANPEP, LTA4H, LAP3 (Novartis, 72172)
Link: https://pubchem.ncbi.nlm.nih.gov/compound/72172
Set type: drug perturbation
Association: gene-drug perturbation associations by differential expression of gene following drug perturbation
Measurement: gene expression by RNA-seq

Increased expression (3):
- PPDPF (pancreatic progenitor cell differentiation and proliferation factor)
- PITX1 (paired like homeodomain 1)
- CDC20 (cell division cycle 20)

Decreased expression (9):
- HNRNPH2 (heterogeneous nuclear ribonucleoprotein H2)
- SLC27A5 (solute carrier family 27 member 5)
- NUP188 (nucleoporin 188)
- SIRT7 (sirtuin 7)
- MLLT11 (MLLT11 transcription factor 7 cofactor)
- XTBD1 (XRN2 binding domain containing 1)
- SRFBP1 (serum response factor binding protein 1)
- EPC2 (enhancer of polycomb 2)
- FANCG (FA complementation group G)
